Silodosin_SW 900
Homo sapiens, Harmonizome dataset Tahoe Therapeutics Tahoe 100M Perturbation Atlas

Silodosin perturbation in SW 900 cell line (Tahoe Therapeutics)

Set type: drug perturbation
Association: gene-drug perturbation associations by differential expression of gene following drug perturbation
Measurement: gene expression by RNA-seq

Increased expression (100):
- PTGS2 (prostaglandin-endoperoxide synthase 2)
- GBE1 (1,4-alpha-glucan branching enzyme 1)
- NAMPT (nicotinamide phosphoribosyltransferase)
- AHR (aryl hydrocarbon receptor)
- TRIO (trio Rho guanine nucleotide exchange factor)
- HSP90AA1 (heat shock protein 90 alpha family class A member 1)
- CENPF (centromere protein F)
- CXCL8 (C-X-C motif chemokine ligand 8)
- PTK2 (protein tyrosine kinase 2)
- IRAK3 (interleukin 1 receptor associated kinase 3)
- CANX (calnexin)
- TXNIP (thioredoxin interacting protein)
- DST (dystonin)
- EREG (epiregulin)
- DCBLD2 (discoidin, CUB and LCCL domain containing 2)
- BNIP3 (BCL2 interacting protein 3)
- HMGA2 (high mobility group AT-hook 2)
- PLOD2 (procollagen-lysine,2-oxoglutarate 5-dioxygenase 2)
- PHLDA1 (pleckstrin homology like domain family A member 1)
- NPM1 (nucleophosmin 1)
- ZNF292 (zinc finger protein 292)
- FNDC3B (fibronectin type III domain containing 3B)
- SPATS2L (spermatogenesis associated serine rich 2 like)
- FAM13A (family with sequence similarity 13 member A)
- TMEM165 (transmembrane protein 165)
- LRBA (LPS responsive beige-like anchor protein)
- NBAS (NBAS subunit of NRZ tethering complex)
- RAD51B (RAD51 paralog B)
- PPFIBP1 (PPFIB scaffold protein 1)
- FBXL5 (F-box and leucine rich repeat protein 5)
- NRIP1 (nuclear receptor interacting protein 1)
- BIRC3 (baculoviral IAP repeat containing 3)
- APBB2 (amyloid beta precursor protein binding family B member 2)
- MAP4K4 (mitogen-activated protein kinase kinase kinase kinase 4)
- CARD16 (caspase recruitment domain family member 16)
- SFXN1 (sideroflexin 1)
- FAT1 (FAT atypical cadherin 1)
- ANXA5 (annexin A5)
- PRELID2 (PRELI domain containing 2)
- CAB39 (calcium binding protein 39)
- PTBP3 (polypyrimidine tract binding protein 3)
- MTR (5-methyltetrahydrofolate-homocysteine methyltransferase)
- ETV6 (ETS variant transcription factor 6)
- FBXO32 (F-box protein 32)
- GPCPD1 (glycerophosphocholine phosphodiesterase 1)
- CD109 (CD109 molecule)
- WDR26 (WD repeat domain 26)
- TXNRD1 (thioredoxin reductase 1)
- MACF1 (microtubule actin crosslinking factor 1)
- TMEM156 (transmembrane protein 156)
- CDC42BPA (CDC42 binding protein kinase alpha)
- RUNX2 (RUNX family transcription factor 2)
- YWHAQ (tyrosine 3-monooxygenase/tryptophan 5-monooxygenase activation protein theta)
- ITGA2 (integrin subunit alpha 2)
- RB1CC1 (RB1 inducible coiled-coil 1)
- SLTM (SAFB like transcription modulator)
- TFG (trafficking from ER to golgi regulator)
- STC2 (stanniocalcin 2)
- HSP90AB1 (heat shock protein 90 alpha family class B member 1)
- SP3 (Sp3 transcription factor)
- HNRNPA2B1 (heterogeneous nuclear ribonucleoprotein A2/B1)
- TNRC6A (trinucleotide repeat containing adaptor 6A)
- PTGR1 (prostaglandin reductase 1)
- YME1L1 (YME1 like 1 ATPase)
- HDGF (heparin binding growth factor)
- EGLN1 (egl-9 family hypoxia inducible factor 1)
- TPM3 (tropomyosin 3)
- SPTBN1 (spectrin beta, non-erythrocytic 1)
- PTPN14 (protein tyrosine phosphatase non-receptor type 14)
- SMOX (spermine oxidase)
- YEATS2 (YEATS domain containing 2)
- CD46 (CD46 molecule)
- ANP32E (acidic nuclear phosphoprotein 32 family member E)
- SLC30A9 (solute carrier family 30 member 9)
- MYOF (myoferlin)
- RAB18 (RAB18, member RAS oncogene family)
- HUWE1 (HECT, UBA and WWE domain containing E3 ubiquitin protein ligase 1)
- ETNK1 (ethanolamine kinase 1)
- LIMCH1 (LIM and calponin homology domains 1)
- STK17B (serine/threonine kinase 17b)
- KMT2C (lysine methyltransferase 2C)
- PCBP2 (poly(rC) binding protein 2)
- DOCK5 (dedicator of cytokinesis 5)
- SLC20A1 (solute carrier family 20 member 1)
- RO60 (Ro60, Y RNA binding protein)
- MCTP2 (multiple C2 and transmembrane domain containing 2)
- EPS8 (EGFR pathway substrate 8, signaling adaptor)
- ZNF148 (zinc finger protein 148)
- ARF4 (ARF GTPase 4)
- SMAD3 (SMAD family member 3)
- TPX2 (TPX2 microtubule nucleation factor)
- TM9SF3 (transmembrane 9 superfamily member 3)
- EIF4B (eukaryotic translation initiation factor 4B)
- HSPA8 (heat shock protein family A (Hsp70) member 8)
- HYCC1 (hyccin PI4KA lipid kinase complex subunit 1)
- SPRED1 (sprouty related EVH1 domain containing 1)
- MIDEAS (mitotic deacetylase associated SANT domain protein)
- EYA1 (EYA transcriptional coactivator and phosphatase 1)
- DYNC1H1 (dynein cytoplasmic 1 heavy chain 1)
- YAP1 (Yes1 associated transcriptional regulator)

Decreased expression (100):
GAPDH, CYP1B1, FN1, MT2A, FTL, VCL, TMSB10, PTMA, VIM, EXT1, HLA-B, ATP2B1, LOC102724023, NTN4, RPS6, RPL35A, S100A6, WSB1, HSPA5, RPL37A, TPT1, RPS19, CD55, HNRNPH1, IFI27,
NDRG1, RPLP1, PALLD, RABGEF1, AKAP12, ZSWIM6, NCOA7, MKLN1, IER3, CDH11, ACTG1, GNAS, S100A10, NR3C1, RPL23, RPL31, ENO2, RAB7A, RPS27, RAB10, NPAS2, ERN1, RPL19, RPL37, EGR1,
OSMR, RPS12, ABCA1, PITPNC1, NXN, TBC1D8, CSNK1A1, CLIP2, GRB10, ZC3HAV1, B2M, ZFP36L1, RPLP2, RPL34, RPL36, INTS6, LTBP1, KSR1, RPS24, SOX4, UQCRB, RPS29, ANKHD1, LMNA, RPS8,
ABL2, KCNQ5, CRIM1, RPL8, WWTR1, EIF1, RPL11, FHL2, ARIH1, PABPC1, PLCB1, RPL9, TM4SF1, GCC2, YBX3, ASH1L, RPL32, SYT1, ANKRD28, SDC2, SETD5, FNDC3A, ATF6, TGFB1, ECE1
